LPAR3 knockdown 96h HA1E
Homo sapiens, Enrichr library L1000 Kinase and GPCR Perturbations

Set type: genes differentially expressed after knockdown, knockout, mutation or overexpression of the named gene
Resource: https://clue.io/

Up-regulated or higher (300):
ABCB7, ABCD4, ABO, ADGRE1, ADRA1A, AIRE, AMBP, ANGPT4, ANKRD46, ANO2, AP3B1, AP3B2, ARF3, ATAT1, ATF7IP2, ATP2A3, ATP2B3, B3GALT1, BBS10, BCL7A, BEST1, BICRAL, BPTF, C2orf68, C3orf18,
C3orf36, C5AR2, CA4, CAMK1G, CCDC177, CCDC33, CCZ1B, CD101, CD4, CDC42BPB, CEMP1, CES1, CETN1, CHRNA1, CLDN11, CNTNAP3B, COLEC10, COPG2IT1, CPSF4, CRB1, CTRL, CYB5B, CYP2F1, CYRIA, DCLK2,
DDIT4, DGCR6L, DHODH, DHRS2, DIAPH2-AS1, DKFZP547G183, DLGAP2, DLX6, DPF2, DRC11, DRC3, DUS4L, EDN2, EDN3, EFNB1, EIF2AK3, EIF3F, ENY2, ESR1, FAM90A1, FANCL, FARS2, FGFR2, FLJ11292, FLJ42627,
FOLH1, FOLH1B, FOXN1, FRAS1, FRMD1, FZD4, GABRB1, GAD2, GBX2, GH1, GNAT1, GNGT1, GOLGA6A, GPR132, GPR50, GRIN1, GRIN2B, GRIP1, GRM8, H1-6, H2AC15, HCG4B, HIF3A, HLA-DPA1, HLX,
HMGA1, HOXD9, HROB, HSPA1A, HSPA9, HTR5A, HYDIN, ID2, IDUA, IFT74, IGKV4-1, IL1A, IL25, IL3RA, IPO9, IQCK, ISG20L2, ITGA2, ITGB7, ITPKA, JRK, KATNIP, KCNA1, KCNAB1, KCNC2,
KCNIP2, KCNJ5, KCNJ9, KIAA0408, KIF15, KIF18A, KIRREL1, KLF3, KLHL26, KLHL9, KNOP1, KRT12, LAP3, LCN1, LCN2, LLPH, LOC100130354, LOC100507619, LOC257152, LOC92249, LRRC3, LRRC32, MAGOH2P, MAK, MAOB,
MAPK10, MAPK11, MAPK7, MAPK9, MATN1, MAU2, MBTD1, MDM2, MED25, MED4, METTL25B, MGAT4C, MID2, MIP, MIR622, MKI67, MMP16, MMP17, MMP19, MMP26, MMRN2, MOGAT2, MOK, MR1, MS4A12,
MYO1F, MYO7B, N4BP3, NAA40, NCDN, NINJ2, NIPSNAP2, NLRP3, NPHP1, NPTX2, NRG2, NUDC, OR10H3, OR11A1, OR7C1, PAGR1, PBX1, PCDHGA10, PEG3, PFKFB1, PIK3C2B, PLPP3, POLD3, POLM, POU3F4,
POU5F1P4, PPP1R11, PPP1R9A, PRDM10, PRDM9, PRKCQ, PRO2964, PTGS2, PWAR5, RAD54L, RAP1GAP, RAVER2, RBBP9, RBMX, RFXAP, RINT1, RMND1, RNF17, RNF40, ROBO4, RPL13P5, RPL23AP32, RPL7, RWDD3, SAMHD1,
SCN2B, SH2B1, SHANK1, SIGLEC8, SIRT1, SIRT5, SLC12A5, SLC19A3, SLC1A2, SLC1A7, SLC24A1, SLC2A4, SLC6A5, SLC7A2, SLCO1A2, SLIT3, SMIM2, SNIP1, SOX14, SPIDR, SPINT3, STEAP1, STK10, STXBP5L, SYN2,
SYT12, TAAR3P, TACR2, TAF1B, TAS2R16, TAS2R4, TAS2R7, TASL, TBR1, TCP10L, TF, TGFB3, THAP11, THPO, TMEM143, TMEM14B, TMEM63A, TMEM8B, TNFRSF4, TNNI3K, TOX4, TRHR, TRIM5, TROAP, TRPV2,
TSHR, TUBB7P, TULP1, TULP3, UBQLN4, UCP1, USP39, USPL1, UTP14C, VAMP1, WNT1, WRNIP1, WTAP, ZFP30, ZFYVE9, ZIC4, ZNF16, ZNF280D, ZNF3, ZNF324B, ZNF446, ZNF500, ZNF589, ZPR1P1, ZSCAN9

Down-regulated or lower (300):
CREBBP, ARPC5, ASAP3, VPS13A, CDH19, LMX1B, HMGCS1, PRKAA1, SEC22A, RAF1, PTPN14, FYCO1, ARAP2, TUBB6, EXTL3, DGKQ, EPS15, ACTR1A, PC, ADAM20, YME1L1, ATP13A2, OR7E19P, ANKRD26, RPL30,
KDM5B, TRAK1, RPS23, KCNK7, LRP10, RPLP1, UBQLN3, LBR, PRPF39, C11orf68, TRADD, SATB1, CD81, DOLPP1, CTNS, COMT, DAP, ABCF3, HSPA1L, JADE1, COX17, TPT1, GSK3A, LAMA3, LONP1,
ASTE1, FNDC8, ARMC8, UNC93A, PRKAB1, RPL7A, ORC2, MRPL20, RCL1, REEP2, ANO10, SNAPC2, LYPLA2P1, PPP2R1A, GSTT2, DENND4B, ACADVL, TFF2, SREBF2, RCC1L, OR51E2, ACTN4, MAN1B1, MRM1, STK25,
PPP1CA, PARD3, RPL23A, SEPHS1, PYGL, DOLK, RPS24, ANKRD13C-DT, PPP2R5B, MYL9, LMBR1L, RNF123, SLC8B1, RIF1, SLC9D1, BCL2L1, RAB3GAP2, SBF1, LNPEP, PRPF18, FSTL1, SGCB, MPIG6B, CDK13, SPAG7,
METAP1, RPL19, NEU2, LOC100507009, VRK3, NOL6, RPL32, OAT, UBE4B, STUB1, NIPSNAP1, PIGG, EML3, PPA2, PSMD9, PRDM13, FAM216A, SLC33A1, ZNF576, TMX1, CFL1, EIF4G2, SLC20A1, NAALADL1, RECQL5,
EXOSC9, ERAL1, TAGLN2, PTH1R, SLC25A31, AAR2, CAPG, PTCD1, WWTR1, BMP8B, CASS4, ATAD3A, HERC3, PCDHB11, UBIAD1, RPIA, RHOT2, DHTKD1, ZBTB7B, TMCO1, GDI2, UTY, SPRR2C, CERS2, UQCC1,
PROCR, CINP, SPECC1L, SSNA1, USP19, SLC9A7, PML, FGF6, SGK2, ERGIC3, RPS15A, CRAT, HMGXB3, TMEM127, RPSA, EMX1, ANAPC5, LRRC20, ADCY10, RRP15, SACK1E, MPZ, FBXO46, CDKN2D, TSPO,
PCDHA3, EEF1A1, PDLIM7, RPL24, PIK3R4, FARSA, LEPROT, USP20, LYPLA2, FAM131B, RPS18, CNPY2, MAPK8IP3, ZNF205, SLC52A2, RERE, TNFRSF12A, PFN1, JAK3, COX10, PFKFB4, CDK16, DRD4, TLK1, CDC34,
NUP98, STAT6, C1GALT1, TLCD3A, MS4A5, RPS13, JPH2, MUS81, EIF6, ZDHHC24, TRAPPC14, ULBP2, CYTH3, ANKZF1, CFAP410, VIPAS39, ZSCAN12, MTMR1, NOC4L, YBX3, EMCN, PPM1F, TWF2, AQP3, ATP6AP1,
B3GAT3, APTX, ERBB2, SLC12A4, RNF130, NME1, RPS27, CDCA4, SCAND2P, DDX28, HDAC7, NXN, LSS, PJA1, GRIN2C, SLC5A4, RPS19, KSR1, ST20, OAZ3, KRT37, ATG4A, MRM2, PIP5K1C, CASZ1,
PSME4, DYRK2, RPS10, ATP5F1E, ECD, HAUS5, CXXC1, MAK16, PBX2, NUP93, CLTA, GNG12, RPL41, CNTNAP2, DDAH1, TSPAN5, PYCR1, FADD, PCBP4, PRORP, CD47, KRTAP4-7, PAOX, S100A12, TRAP1,
EYA4, EPOR, RBM19, NTN3, SRC, C11orf24, INSR, DOK1, CDC25A, YPEL5, BUD31, MNAT1, FURIN, NEO1, BICC1, STXBP2, RPL9, SCLY, RFC2, COG4, RNPEPL1, IGHG1, COQ8A, RPL34, MDFI
